Organism: Homo sapiens
Source: KnockTF
Method: differential expression after knockdown or knockout of a transcription factor or cofactor; direction is not given

Most changed genes, in the source's order (500):
CBLN2, VSTM2A, SLITRK1, LRRC4C, TGFB2, DIO2, HDAC9, FSTL5, CALCRL, NELL2, PTPRO, PROKR1, KCNJ12, ATP13A5, CIB4, ATP13A4, HTR1E, TGM2, GPR85, FST, SPAM1, RSPH1, KCNJ3, ZMYND10, AMBP,
DNM3, CTNNA3, PSG1, HAPLN1, CDH18, TEKT3, SPAG16, FRMD7, FLACC1, KRT81, ADAM18, NXPH1, TTLL9, FYB2, MINAR1, TUBA3E, SPATA4, FBN2, ABCB1, TMEM229A, AADAC, PHACTR3, HTR1F, LMO3, ADAM2,
IMPG2, CUBN, DACH1, BNIP5, DCDC2B, AFF2, CSMD3, GCHFR, DNAH7, NTSR2, DCDC1, MYADML2, AMHR2, MEF2C, AGT, P2RY10, CCKAR, ADAM29, PCDH17, PKHD1L1, SPIB, HAL, CBLC, ZBBX, CFAP251,
PCDH15, GATA5, AQP7, PCDH11X, LRRIQ1, ANO4, AJAP1, DNAAF8, GRIK2, TMEM92, ADAMTS18, P2RX7, PSG4, CALML5, GPR139, SPEF1, RSPH4A, DNAI7, GPM6A, GJB4, LHFPL6, CELF3, DNAAF4, TRDN, FYB1,
KRT5, PLCL1, LRRC52, P2RX5, IQUB, LUZP2, CATSPERE, SLC17A9, KCNK3, EPHA3, DYNLRB2, NCF2, WDR87, MAP1B, LIMS2, UGT2B7, KLHL4, IL21R, SCN11A, CDA, MAP2, KIRREL3, KCND2, C16orf54, ODAD2,
ACP7, VSIG2, SYNGR4, LRGUK, LUM, MKX, ETV1, CACNA1S, RIBC1, SOAT2, DNAI4, ABCA6, VTN, PCDH9, NTRK3, RNF148, HMGCLL1, LRRTM3, C10orf67, EDARADD, MXRA5, HCRTR2, TTC16, HOXA10, HOXC5,
NME5, UNC5C, MOXD1, IFI27, CDH11, SYT10, ANLN, NAALADL2, HS6ST3, EDN2, LIAT1, ADRA2A, NT5E, KRT86, PGM5, RXRG, NDST3, C9orf152, CFAP77, ROPN1L, TNNT2, PCDH19, CST6, KLK5, PRKN,
SLC1A1, BMP5, FMO1, PCSK2, SHROOM4, CDKN2B, PCDH10, TRPC6, NEK10, FMN2, PSG5, ELN, SAA4, HLX, WDR93, ODAPH, H2BC8, SSTR3, OR8A1, SORCS1, CXXC4, ABO, ANKRD30B, USH1C, H3C11,
NTRK1, CEACAM5, CDH7, PLA2G10, DSCR8, PTPRD, TERT, BAAT, PCP4, DES, SLC16A5, CACNA2D3, SULF1, KRT1, CCDC116, OAF, FAM133A, AGXT, CACNA1G, CFAP299, SLC16A12, DGKB, SI, AGBL2, HYAL4,
COL12A1, MME, SARNP, FAM3B, SLITRK3, KCNE4, PTGES, POTEC, SLFNL1, NOS2, CYP2S1, SYCP2L, FGF19, POU5F1, CEACAM6, DYNLT4, RNF175, UGT2B15, APCDD1, FGD2, SLIT2, CLDN16, PRR11, GRIA2, SAMD15,
LIN7A, HPN, IP6K3, NAV2, EFCAB6, CAPN8, TRIM74, SLC5A11, LRRN4, PROM1, DRC3, TFF2, DDX25, DOCK4, MAP1LC3A, ATP10D, COL4A5, CNGA4, HKDC1, H2AC8, TRIM6, LRRC46, ASCL1, DUSP9, PDE1C,
GSTM1, ECM1, CDH26, KRT13, KIF9, NAT1, CCDC80, UGT2A3, VWA3B, SVOPL, LCP2, AANAT, ANO7, IRAG1, CLSTN2, IBSP, MEPE, ELOVL3, LRRC17, GOLGA6B, PFN4, VCAN, TMEM145, DCAF12L2, KRABD2,
MYOZ1, IGSF10, RBP4, RIMS1, TYRP1, VNN1, RASGRP4, ABCA13, ITGA1, BST2, CLDN1, FOXA2, CCDC30, KLK12, PGK2, DDIT4L, KCNJ15, ZG16, WFDC10A, FSIP2, PGM2L1, LINGO1, PDCD1, IL2RB, CYP4F8,
RPRM, PGF, EPHA6, SPARC, TRIM15, AASS, KLHL30, CAMKV, ACAP1, GABRA3, CCDC157, H2BC5, DUSP26, ZC3H11D, PADI6, SPAG17, MPPED2, COL28A1, LCT, SH3GL3, CKMT1A, PACRG, H1-6, HOXB2, PPFIA2,
ACTBL2, TTR, ANO2, PRKAA2, CNTN4, DKK2, HOXA3, BFSP2, FNDC8, USP50, CYP1A1, ANG, MAGED4, FBXO36, EFHC2, IFI6, HLA-DOB, APOBEC3H, KLHL38, ISM2, ZNF608, NPAS3, NALF1, NAT2, RSPO1,
TRIM34, SOX30, HBA1, ACTG2, COL4A6, GPR3, ROBO2, PADI3, KRT83, TBX1, FOXS1, IYD, PRDM9, SRSF12, PIM1, IL22RA1, FLNC, TH, ARHGAP24, SPAG8, DMRT2, COL4A4, CRB2, CLEC18B, S100P,
TRIML2, ELMO1, NGFR, UNC13A, PDE7B, OSCP1, PLCE1, SLC38A3, PCDH7, CARD11, EMP1, H2BC4, SEMA5B, LRTM2, TRIM71, PLCH2, LIPH, B3GNT6, CXCL17, HOXB5, PATL2, HES7, CYP4F3, PMP22, GAL,
FANK1, ADAMTS6, ANKRD1, CLIP4, NECTIN1, GLRA3, SPRY4, SMO, LDHB, P2RY2, IZUMO4, CA1, CFAP144, SYNPO2L, MAGED4B, FAM181A, HAAO, PCP4L1, RTBDN, CCBE1, RUNX1T1, COL11A1, RNF133, RHAG, VWA3A,
DSG4, CCDC3, MMP16, SPINK14, FGF8, VWA5A, SNX10, NRXN2, LY6D, ATOH8, MUC6, NUDT10, MESP1, NRK, IFI44L, POU3F1, GSDME, PROX2, CRAT, CCDC85A, TNFSF4, CCDC102B, CYP39A1, VILL, PPP1R14D,
KIF6, LMLN, ASXL3, SLCO2B1, CACNA1A, CC2D2B, H3C1, ADORA1, STX19, PSG9, RUNDC3B, ADH6, ARMC3, NPY1R, LRRIQ3, ODAD4, PGLYRP2, HOXC12, LCA5L, FCGR2C, EPHA4, PROC, KLK1, GUCY1A2, USP44

Perturbed factor: CBX2 (DataSet_03_451)
